MCF7 BMS-911543 10UM 24H
Homo sapiens, Enrichr library Sciplex Drug Perturbation Signatures 2025

Set type: genes differentially expressed after treatment with a drug or compound
Resource: https://jaspar.elixir.no/

Up-regulated or higher (500):
CAPNS1, RPL36, PAN3, SNRPE, SLC2A13, MICU1, KLC1, FUCA2, ZMYM5, ERRFI1, FAF2, NOS1AP, PDIA6, SPTBN1, MXD1, LAPTM4B, MRPS23, RPL38, FXYD3, B3GALNT2, GFRA1, HACL2, MLEC, NUP214, CELSR2,
ACTG1, NDFIP1, KANSL1, SUPT3H, ZDHHC7, RPLP0, CENPB, KMT5B, DCAF4, MYDGF, SEMA3C, SLC39A6, SEMA4B, SECISBP2L, CSRP1, PPIB, ZBTB1, NEDD9, CMYA5, RPL10A, RPL18A, MIDN, RPS6, MAVS, NHERF1,
MRPS21, NECAB1, PSMD6, MACROD2, ELF3, SFI1, MYH14, APEX1, MLPH, EZR, AOPEP, YIPF5, PPP4R3B, SGCG, PTPN3, RPL26, HSP90AB1, N4BP2L2, HPRT1, TGOLN2, MAP3K3, NHP2, EIF3G, SFXN2, CLDN3,
ARTN, SLC16A6, MUC5B, FGF13, TMEM18, SUPT16H, MYADM, ZCCHC7, YME1L1, ADNP, CAPN1, SLC25A3, WDR6, SPIRE1, RPL15, PHLDA2, TMED8, ATP5MF, ITPK1, CTSD, PCBD2, SEC24A, SLC12A9, STC2, DPP8,
NCAM2, CAPZB, PIP5K1A, ERBIN, DENND4A, MRRF, BAG6, PCLO, GRINA, PBLD, MPP7, TMEM117, BCAS1, QPCTL, ANKRD30BL, UBE2H, EMB, DTWD2, LRCH1, TOMM70, ATP13A3, BLTP1, FUBP3, DIP2A, CAPZA1,
KAZN, RBMX, SYTL2, SDC4, SLC9A8, PPP1R9A, ZFR, TEX264, GPR137, MRPL41, ADGRG6, SNX10, ASCC1, RPS7, SCAF8, RPS14, RPS10, SRGAP1, ELAPOR1, RPS19, SLC37A1, CTNNA3, PSMG2, SPDEF, SERF2,
RTN4, FAM120B, CHKA, LYPLAL1, MOK, S100A11, RPL34, RPLP1, RPL37A, NAV1, RPL23A, PHB2, UBE2Q2, GAB2, RPS21, GALNT2, FERMT2, OSBPL1A, CCDC47, HLCS, RPL28, FREM2, PLEKHA5, VPS8, VCL,
ITGA2, GNB1, VSIG10, FAM174B, PHPT1, RPL41, RPS25, GON4L, NALF1, SRSF3, SRP54, PACS2, CHMP4B, CST3, LPIN2, RPS5, PEDS1, FTH1, AIG1, SYNE4, FRS2, ERC2, PRSS8, TBC1D9B, DDI2,
SH3GLB2, IMMT, LDAH, CASK, LDLRAD4, CLU, SLC35C1, CDK19, FKBP5, FAXDC2, SERINC5, ARSG, BRI3BP, DTNA, RPS29, RPL8, RBM18, RCC1L, RPL18, LUC7L2, PRKAR1B, SNF8, CAPZA2, SCD, OXR1,
MOGS, MCC, RPS2, FUT8, DST, PTPRG, AMIGO2, ADAMTS9, PLEC, LARGE1, NICOL1, XIAP, RPL3, STAG2, SH3GLB1, AP3B1, TTC39A, RPL13A, CLDN4, CREG1, COX6C, ARSD, CTSA, ARPC1B, UBE4B,
FHIT, SPTY2D1, CCDC170, AKR1A1, ELOF1, COBL, RPS17, KAT6B, OS9, CORO1B, KRT8, NXNL2, WWOX, RPL5, SPINT2, RABGAP1L, GFPT1, PDPR, RPS8, PGPEP1, ST3GAL1, RNF115, LY6E, CLDN7, BICRAL,
IVD, CD99L2, HRNR, PFDN4, POLG2, EIF3H, GNAI2, TMEM178B, NIPSNAP2, PTBP1, PRAG1, FDFT1, ARFGEF3, REV3L, FLNA, RPL27, SCFD1, PREX1, YWHAB, RPS13, SEPTIN10, VPS28, MCCC2, ERBB3, RBM22,
LRCH3, UBL4A, EPHA4, MCCC1, KAT2B, CUTA, RPL29, ATP5MC2, ULK2, ANXA2, ANK3, PNKD, LARP4B, MAPK6, MRPL13, YWHAZ, CPNE3, KRT19, TSPAN31, SCAMP2, POTEF, MYH9, UBC, LRRC41, PPM1H,
ORC4, BRAF, SIL1, RPS12, NUP62, EIF1, DOCK8, MIPEP, DEPTOR, RBM14-RBM4, ORAI2, MPG, SNRPD3, KIDINS220, PDLIM5, PPM1D, CDC27, BASP1, ROBO1, SSR1, WDSUB1, ATP6V0E1, NPEPL1, GLRX3, NRF1,
TRIM37, EIF4B, SPTSSB, NQO1, PAWR, FOXP1, COX5A, PBX1, ZKSCAN1, UBE2I, MUSK, SPAG9, TMEM106B, RPS18, ACSS2, STOM, RDX, KIAA1191, COPA, MSMO1, RPS16, HEATR6, GNPTAB, SLC6A4, RAB11FIP1,
RAP1A, ABHD2, PTMS, CCDC125, ERGIC1, ATXN1, PLXDC2, AP2B1, GRN, SYNE2, RPL32, NUCB2, CHPF, PRR14L, PXDN, CALR, SLC20A2, BCAS3, CLEC16A, OGA, TRIOBP, RPL37, PTBP3, EEF1A2, RPL36A,
FAU, TOB1, BBX, RPL30, ATE1, FTL, DNAJC11, MBNL1, UST, RAD9A, KIAA0319L, RPS24, PDE4D, SSR4, SQLE, CAMTA1, RACK1, TSC22D1, RPL27A, MYL6, CHCHD5, FOXO3, DSTN, RPL14, ORC5,
SLC7A2, PPDPF, LOC112694756, MTCH2, RPL19, FNBP4, RALGAPA1, XBP1, RPL35A, HSP90B1, COX5B, HELZ, RPL35, UQCRC1, NIBAN2, GDI1, ATP5MJ, ADAT1, TMSB10, LGALS3, DYNLL2, FCHSD2, CAMK1D, TMC4, SEZ6L2,
PEX13, DARS1, NME1, FAM193B, GABPB2, TUG1, EGR1, RPS9, ATRAID, SNX8, TAOK1, NEDD4L, EIF4A3, ARPC3, APOD, DDIT4, DYNC1LI1, STAT6, ZNF496, TENM3, DCTN2, ALCAM, IMMP2L, RPS27, MYL12A,
RPS11, RPL12, GLCCI1, STK38, HSPB1, RBM47, VHL, CHURC1, RPS3, PRKCH, LDLR, TFF1, RERG, TSC22D2, MTCL2, CEACAM6, TTF1, CDK6, AEBP2, LRRC8A, MMAB, PIK3R1, KRIT1, EIF2AK4, ATP9A

Down-regulated or lower (497):
ASH1L CCT3 RFWD3 POM121C TRIO EPB41L2 PHB1 MB21D2 UBE2M RBMS1 SMARCA5 MED12L ASAP1 THADA KPNA1 ILF3 ROCK2 STX8 STAT1 MTA3 COA1 TRIP12 CABIN1 CNOT4 RBBP5
AMZ1 ATAD2B KYNU EVL TTC17 PPP1R13B SCFD2 UBAC2 KMT2C NF1 MCM4 FBXL17 SORT1 PIK3CB PHTF1 GLI3 TMEM245 RBM15 CNNM2 MSI2 THSD4 APBB2 DCPH1 WIPF1 HS6ST3
RNF114 PACS1 AKIRIN1 DDX6 PARP14 RBL2 ARL3 DSCAM SMYD3 DOCK1 TOP2A DNAJB6 PITPNC1 SRSF4 INTS2 SEPTIN9 LDHA PLOD2 VPS13B PPP4R3A SYT12 DCAKD ZNRF3 KCTD3 ABCA5
IRAK1 FLNB CSTPP1 TMEM181 TBC1D5 PDXDC1 RPRD1A NTN1 HNRNPD BRCA2 ZC3H18 TET2 LYPD6B TUBB6 RPN1 MYO10 CA12 CHD4 PAPOLA COP1 MEF2A SLC1A5 MRPS35 CHD7 NCOA3
RNGTT LONRF2 ZNF609 LARP1B HECTD1 UBL3 SMARCA4 RANGAP1 ARMC9 SLMAP TMEM150C DCDC2 BMP7 ENOX2 ZRANB3 FRMD3 SUCLG2 MTSS1 CBX5 ARL15 TMEM164 ARID4A PTEN PTK2 PICALM
ZNF106 TPD52 FANCD2 RNASE3 NEMF CFAP44 HSP90AA1 PPP3CA RBM4 RRP1B POLA1 VAV2 MGAT5 SOS1 TNPO2 NFATC2 PIEZO1 PALLD SRPK2 AREG EIF3A IFI27 RNF24 SMIM44 ARHGAP24
BMPR2 CREB1 SNRPD2 CENPP NR6A1 XRCC2 LRP1B MAP3K20 RPSA GNAQ NEBL MGMT TRAPPC9 HECTD4 FGF12 CD151 TFAP2C TPX2 PRKDC PCNT XRCC4 CUL3 TIAM1 ISG15 XRCC5
KIF13A DENND4C IQGAP1 SLC6A14 ANKRD52 IFITM3 UBE2E3 ESR1 MYO9B AP1B1 SULF2 GPATCH2 PARD6B CELSR1 GREB1L UNK PARD3 DNAJC5 SMG6 MAP4 CLASP1 MAPKAP1 SENP5 ADCY9 CYBA
SAPCD2 PCGF6 PKM SHMT1 CMTM4 TANC2 SIN3A ANKRD17 PDZRN3 RBBP6 FHIP1A DLG5 ATAD2 ANKRD13C MED13L RSRC2 RPRD2 UBE3C MED14 ZC3HAV1 GATAD2B ALG3 ARHGAP35 ARHGAP10 VMP1
COL4A5 TOMM20 BPTF THBS1 CSE1L SKA2 ENO1 DICER1 FN1 SRSF10 TUBB4B ARIH1 RC3H1 TPD52L1 TTLL10 CDC42BPA WWC2 UIMC1 KPNA2 GTF2F2 AGO2 RERE KTN1 CACNG4 NCOR1
GEN1 TAF7 SLF2 LPCAT1 SERPINA2 SLC31A1 ZFAND3 ENAH TBC1D9 RPN2 TUBB NCOA6 DNMT1 ADCY1 CREBBP HEATR5B PKN2 SPIDR FAF1 FUS LATS2 MRTFA NFAT5 SIK3 LAMA5
GALNT10 DHDDS SLC27A4 EHMT1 KRT18 STRBP LGALS3BP IGFBP5 PUM1 PRKCA MDM4 FAM120A LRBA GPC6 NSD2 TMEM64 ARID1B POLR2A GTF2I NPAS3 ATP5F1B BAZ2A PRRC2B CTNND2 CEP128
PUM2 MALRD1 EIF4G1 KIAA1671 PFN1 GNGT1 MYO6 KIF5B SMURF1 ABCC5 PSMF1 FKBP4 ADAR TRIM24 LARP1 ST8SIA6 H2AC6 HDAC8 SMC1A ZNF251 SLC38A1 ANKRD11 PATJ TUBA1B LUC7L3
IDE ABCC1 SIPA1L1 PRDM2 CTDSPL2 HOMER1 PNPT1 USP25 SLC39A11 CEP78 YBX1 MIER1 UEVLD GIGYF2 SH3BP5 NEDD4 CKAP5 ZMYM2 STRN3 RABEP1 HELZ2 OSBPL10 PLK2 PTPRA MECOM
HDLBP MKI67 FOCAD RNF213 PPCDC CHD1 USP9X INPP4B PTPRK PKP4 ABL1 TBL1X BIRC6 EIF2AK2 CALCR MCM7 MAP3K2 THOC2 CYRIB LSM14A GAPDH RMND5B B4GALT1 EHBP1 MAP4K5
VRK1 INO80D RSF1 GMDS APP TBL1XR1 AK1 PRKCE PUS7 PPP1R12A NDUFAB1 MAP4K4 SYNJ2BP MARCKS RABGAP1 SETD5 SNTB2 TASP1 BRD4 SATB2 AGAP1 ZDHHC20 PDS5A DLGAP3 CADPS2
H2BC5 DNAJC1 CARMIL1 TOM1L2 PRKRIP1 SDCCAG8 PSPC1 ZNF346 APPBP2 NUMA1 CNKSR3 FARP2 TEAD1 TMPO ARHGAP5 LRIG1 FAM168A LRPAP1 DDX17 NDUFS4 HNRNPA2B1 QKI EMP2 SF3B2 CADM1
IFI6 PMEPA1 SUPT6H MYBL2 TAF3 MAP7 ADIPOR2 SLC9A7 ELF4 RIGI SIDT1 WDFY2 SOX4 RGS6 RHPN2 MTHFD1L UPF2 DYNC1H1 ZNF638 BCAS4 LLGL2 DIAPH2 PPIL2 RSBN1L SDK1
NCKAP5 CHD9 ARL8B KNTC1 DIAPH1 KIF4A TRIM33 CFDP1 NDUFS1 APRT TRIM25 MYBL1 PDS5B QSER1 SERPINA3 CSNK2A2 BRIP1 KDM6A TRIP11 CCND1 TLK1 DLC1 NUFIP2 HIVEP2 RAB3GAP1
RNF216 ATIC GPSM2 RAD51B CDK5RAP2 STXBP5 ATF7IP PPP6R2 SRRM2 TJP1 NHSL1 EIF4G3 PRPF3 PLCB1 USP32 SHISA9 CMIP TEX2 NUDT19 WWC1 DDB2 GOLPH3
